Organism: Homo sapiens
Source: Enrichr library LINCS L1000 Chem Pert
Set type: genes differentially expressed after treatment with a drug or compound
Resource: https://clue.io/

Up-regulated or higher (69):
- ATF3 (activating transcription factor 3)
- ZDHHC11 (zDHHC palmitoyltransferase 11)
- PROM1 (prominin 1)
- SQSTM1 (sequestosome 1)
- STC2 (stanniocalcin 2)
- FLNA (filamin A)
- ROBO1 (roundabout guidance receptor 1)
- SLC35E3 (solute carrier family 35 member E3)
- BNIP3L (BCL2 interacting protein 3 like)
- BST2 (bone marrow stromal cell antigen 2)
- PRKAR2B (protein kinase cAMP-dependent type II regulatory subunit beta)
- LUM (lumican)
- CCN1 (cellular communication network factor 1)
- H2AC6 (H2A clustered histone 6)
- RGS4 (regulator of G protein signaling 4)
- PSIP1 (PC4 and SRSF1 interacting protein 1)
- UCHL1 (ubiquitin C-terminal hydrolase L1)
- TAF10 (TATA-box binding protein associated factor 10)
- EZR (ezrin)
- DUSP6 (dual specificity phosphatase 6)
- MAP1LC3B (microtubule associated protein 1 light chain 3 beta)
- ADIPOQ (adiponectin, C1Q and collagen domain containing)
- FAR2 (fatty acyl-CoA reductase 2)
- KIF2C (kinesin family member 2C)
- TAX1BP1 (Tax1 binding protein 1)
- VDAC1 (voltage dependent anion channel 1)
- BTG1 (BTG anti-proliferation factor 1)
- RPA3 (replication protein A3)
- LGALS3 (galectin 3)
- CCDC92 (coiled-coil domain containing 92)
- CD37 (CD37 molecule)
- CALM1 (calmodulin 1)
- TUBB2B (tubulin beta 2B class IIb)
- DMTF1 (cyclin D binding myb like transcription factor 1)
- RARRES1 (retinoic acid receptor responder 1)
- GABARAPL1 (GABA type A receptor associated protein like 1)
- EGR1 (early growth response 1)
- TPD52 (tumor protein D52)
- H2BC5 (H2B clustered histone 5)
- CSRP2 (cysteine and glycine rich protein 2)
- RND3 (Rho family GTPase 3)
- CD52 (CD52 molecule)
- WLS (Wnt ligand secretion mediator)
- GULP1 (GULP PTB domain containing engulfment adaptor 1)
- PODXL (podocalyxin like)
- TOMM34 (translocase of outer mitochondrial membrane 34)
- ADD3 (adducin 3)
- UCP2 (uncoupling protein 2)
- SCPEP1 (serine carboxypeptidase 1)
- CIRBP (cold inducible RNA binding protein)
- SCGB2A2 (secretoglobin family 2A member 2)
- IFI44L (interferon induced protein 44 like)
- LYPD1 (LY6/PLAUR domain containing 1)
- AAMDC (adipogenesis associated Mth938 domain containing)
- ID2 (inhibitor of DNA binding 2)
- CYP1B1 (cytochrome P450 family 1 subfamily B member 1)
- IFI6 (interferon alpha inducible protein 6)
- ATP2A3 (ATPase sarcoplasmic/endoplasmic reticulum Ca2+ transporting 3)
- HLA-DQA1 (major histocompatibility complex, class II, DQ alpha 1)
- JAK1 (Janus kinase 1)
- NQO1 (NAD(P)H quinone dehydrogenase 1)
- WASHC4 (WASH complex subunit 4)
- SH3BGRL3 (SH3 domain binding glutamate rich protein like 3)
- LGMN (legumain)
- AMOTL2 (angiomotin like 2)
- RB1CC1 (RB1 inducible coiled-coil 1)
- CXCL13 (C-X-C motif chemokine ligand 13)
- STK38 (serine/threonine kinase 38)
- G0S2 (G0/G1 switch 2)

Down-regulated or lower (57):
ALG5 AQP1 BDH1 CA12 CAMK2N1 CCND2 CD163 COL4A1 CP CRYZ DEFB1 EIF1AY ELP1 ETS2 EVI2A FABP5 FGFBP1 GPX3 GSTO1 HMGCS1 HMGCS2 HSD17B11 HSPB1 ICAM3 IGFBP2
IGFBP4 KDELR2 KDM5D LDLR LOC100505650 LY6D MAL MAPK13 MRPL57 MUC16 NR1H2 OLFML2A POLE2 PRG2 PXMP2 PYCR1 RNASE1 S100A2 SCEL SLC27A2 SLC39A14 SLCO4A1 SORBS3 SPARC SPP1
TNNT1 TNS3 UBE2C VCAN VSIG4 ZBED2 ZMYM2

Gene list: LJP008 HEPG2 24H-(+)-JQ1-10
